CPC006 RKO 6H-dc-45-a2-11.1000003815
Homo sapiens, Enrichr library LINCS L1000 Chem Pert

Set type: genes differentially expressed after treatment with a drug or compound
Resource: https://clue.io/

Up-regulated or higher (105):
KIAA0509, LOC100508797, HUS1, ID4, APEH, PPFIBP2, IFNW1, RIMS2, RASL10A, MTCL1, YIPF1, SLC3A2, IL22RA1, TBC1D1, SLC29A1, TICAM1, WASHC3, IL13RA1, ITPR1, RTN3, CCND1, HNRNPA3, IGHMBP2, H2BC8, ALDH1L1,
RPL18, IDH3A, CDC42EP4, PKLR, HAVCR1, CALHM2, CD55, GPR65, NQO2, DTNA, LMF2, RBCK1, LOX, IDH2, EIF5A, PPP2R5D, FNDC3A, COX7A2, IL16, HTR5A, AAK1, LRFN4, IPO9, P2RY14, CLCNKB,
ATP2B1, NPY, PYGL, JUN, ASB8, LGR4, NRTN, RAB11FIP2, L1CAM, PLXNA1, PKP3, NOX4, IFNA14, MDN1, DTX2, PDE4DIP, LPAL2, CASP1, DKFZP434A062, P2RY2, INTS9, TANC2, TGFBR2, PIGH, ISYNA1,
NRF1, KCNJ12, CXCR4, WNT7A, NPR2, COL4A3, SIRT3, TALDO1, STX1A, NEU2, ARHGAP12, MAP3K7, ALOX5AP, ALG6, EDA2R, PLSCR2, KCNK5, IFT74, ZC3H7B, NOX1, PPIE, HUNK, COX7B, AKAP9, PTPRC,
PEBP1, ATP6V0E1, PPIA, PRR14, WSB2

Down-regulated or lower (59):
ACKR4 ADGRE5 APOC4 ASGR2 ATP13A3 BABAM2 BIN1 BIRC5 BRCA2 CALM1 CAPRIN1 CAPRIN2 CD84 CDC25A CDC45 CEP83 CIB2 CLIC4 COPS8 CRISP1 CRLF2 CROCC CSNK1A1 CYP2A7 DENR
DEPDC5 DHRS2 DLK2 DOCK5 DSG2 EEF1D EIF2D EPHA7 EPS8 ERBB3 ERMP1 FBXW4P1 FNDC11 FXYD5 GOLPH3L GPATCH8 GRB10 GTF2IRD1 HADHB HCG4 HDLBP HNRNPU HSD17B12 ILRUN KEAP1
MMP1 NCAPD2 NHLRC2 NOP14-AS1 PNLIPRP2 PPIG PRKCQ RARB TMEM8B
